Set: CPC012 HA1E 6H-mw-a1-14 brd-k32010074-10.0
Species: Homo sapiens
Database: Enrichr library LINCS L1000 Chem Pert
Set type: genes differentially expressed after treatment with a drug or compound
Resource: https://clue.io/

Up-regulated or higher (138):
HDAC6, ZNF586, REG1CP, NABP1, CD40, MPIG6B, DGKG, DICER1, ANKRD10, SUV39H1, ADCYAP1, PHGDH, SPAG7, AOC4P, ADH5, CYP51A1, C6orf47, MELK, DERA, APBA1, IGSF9B, ELF5, NPRL2, BSPRY, CTF1,
ASRGL1, CCR9, SLC14A2, CCDC25, RHOV, GALNT11, DVL1, CDC42, AURKA, BCLAF1, IGFBP2, CCL25, GK2, KXD1, BRCA2, ATP11A, CORO1A, CASP6, FOXC2, HNRNPAB, ZNF10, REX1BD, NREP, MNAT1, IGFBP1,
DAG1, GOLGA1, EZH2, APOO, DSG2, CCDC59, CALU, CLDN15, DPM2, ATP2B3, ADAM10, PRCP, GYPA, ATP5MJ, ABCA5, PLCB3, ALDOC, ANKRD36BP2, CMAS, CYP2J2, EPOR, ARL6IP1, CD44, MYOZ2, FOXO1,
CPN2, UBE2C, GYS1, COQ8A, BBX, ASMTL, ATRX, HSP90B1, UBE3B, H2BC10, TMEM97, CST8, KAT6B, DYNLT1, CD4, C1orf35, CSNK1G1, CFH, HNF4G, DAP, BAP1, ADAMTS7, CD6, TKFC, TSKU,
HSPH1, ARIH1, AKR1B1, DDX60, PAX8, NOSIP, ACTG1, PTK2B, DMWD, C5, C11orf71, H3C11, KIF5C, GRIK1, BMP10, REEP5, PODNL1, GTF2E2, COPZ2, UBQLN2, ACTL8, SLC27A3, ACYP2, AP2S1, CYLD,
CHEK1, PKP3, CEP104, UTP14A, IGHM, ARHGAP25, VWA7, EIF4EBP2, CD3G, APOE, HGD, HADHA, CLEC16A

Down-regulated or lower (43):
AMOT, ANAPC5, CADM4, CALCRL, CCDC88A, CDK10, COPB2, CPNE6, CREB1, CYP39A1, DHX29, DHX9, DOCK6, DTNA, ECPAS, EGFR, FEZ2, FZD7, GABBR2, GMNN, GZMK, HBS1L, HLA-DRA, IDH3A, IDUA,
ITIH4, LARP1, LBP, LOC440434, LOC440792, NOS2, NUP133, P2RY2, PPIG, PSG1, RABEPK, RACGAP1, SCARB1, STK39, TEAD3, WHRN, ZNF821, ZNF83
